# BRAF knockdown human GSE5481 sample 1962

Organism: Homo sapiens
Source: Enrichr library Gene Perturbations from GEO
Set type: genes differentially expressed after knockdown, knockout, mutation or overexpression of the named gene
Resource: http://www.ncbi.nlm.nih.gov/geo/

Up-regulated or higher (241):
SLITRK6 SORCS1 ZFYVE19 ADAM9 RNF123 SMCP KLF9 ILRUN NUPR1 CRP LOC440600 ENG DNAJA3 C1S ISL1 OR2W3 CHCHD6 WBP2NL DPYD ACADSB IFI27 GMFB RIDA THBS1 C7
PHACTR1 RAI1 WBP1 PLXNB3 OLFML2A CRYBG2 RASAL1 CHST3 SYT9 TBL1X ELK3 POU6F2 COL11A1 AMPH WASHC4 NR2C1 NDUFA11 ARHGEF12 CEACAM7 ETV7 CCN3 ABTB1 SPTAN1 DUT FLJ41327
CDC7 F2RL2 GJA4 MYF5 FBP2 MPDZ ZNF74 FGF1 ZNF507 SLC4A5 MIR29B2CHG MATN2 FMOD D2HGDH ISG15 AHR SCRG1 GPLD1 CKAP2L ADD3 UNKL TRMT9B EDEM3 PEX11G CENPT
C1orf198 STMN4 MTBP PGM5P2 SLC1A7 PCDHB4 HUNK OSGEPL1 UBL3 BIRC2 HTR2C LRRC15 ARR3 A2M CECR7 PCDHB19P MOSPD2 IL32 MYL9 SLC38A5 HECW1 KLK6 C12orf42 HAPLN4 HHAT
CBLC COL16A1 GFRA2 PDZK1IP1 HTR2B ALCAM OXCT1 PLOD2 TSPAN12 GOLGA1 SYTL2 CDC40 CPNE4 CFI HSD17B6 TSGA13 SLC19A1 SERINC1 TDRD3 IL18RAP SHC4 TM4SF4 ANTXR1 LYN ZMYND10
SNAP25 ZNF71 PDE1B LOC389332 RNPEPL1 LOC399715 NFKB1 TYRP1 CPD APLP1 SAMD4B CD79B LRFN5 DLX5 LRG1 CHRD C20orf96 LETM2 PDE1C KLF4 C1R SPATA7 C5 C14orf93 PTGFR
KLK3 LAMP2 GAS2L2 ATG4C KIF12 TIPE2 TLX2 GADD45B NTRK2 TCN1 CRYAB TMC5 CYGB GRTP1 CLDN10 KIF1A TNFRSF25 ECEL1 TGM3 GRIK2 ZNF350 IFIT1 CRISPLD2 FSIP1 TSEN34
POU3F4 LOC400927 APOL2 SACK1A EPM2AIP1 IMPACT DUSP19 GPR132 SH3YL1 NAV3 PLP1 RXFP3 TMEM160 INPP5D TMEM67 DUSP15 GNE SLITRK3 CMTM5 DYNC1I2 KRT8 POPDC1 NDRG4 CD36 RUNDC1
FMR1 TNRC6A ADAMTS14 SEMA3C C8orf48 CPXM2 OSR2 NUDT4 USP51 MSI1 AZGP1 MPZ OAF MIOX BBS5 ZFTRAF1 DPP10 ACTR8 PTHLH TMEM47 PROKR1 RPUSD1 BOC TMEFF1 ITGB7
PPP2R2D MYBPHL GNG3 USP25 CAPZA1 DOC2B SAMHD1 RO60 ASB17 YPEL4 MMP2 UBD PHKG1 FAM174C SLC35F4 IL7R

Down-regulated or lower (359):
AAMP, ABCA2, ACBD4, ACLY, ADAM19, ADPRS, AGXT, AHCY, ALDH1A3, ALDOA, ANGPTL4, ANKRD16, ANKRD39, AP1S1, AR, ARF1, ARFRP1, ARHGDIA, ARPC1B, ARPC2, ARPC5, ASF1B, ATAD3A, ATOX1, ATP5F1B,
ATP5MC1, ATP5MC3, B3GNT1, BAD, BAIAP2L1, BAK1, BHMT, BICD2, BIRC5, C3orf18, CA12, CAMKK2, CAP1, CARHSP1, CCL20, CCND1, CCT3, CDC42EP2, CDCA4, CDCA8, CDH8, CDK4, CDKN2D, CDKN3, CEBPB,
CENPB, CHCHD2, CHST2, CKLF, CKS1B, CLIC1, COPS6, COX6B1, CPLX2, CPN1, CPT1C, CSF2RA, CSNK1D, CSRP3, CTSL, DAB2IP, DDIT4, DEFB123, DGKZ, DHPS, DHRS1, DPT, DRAP1, DTYMK, DUSP4,
DUSP6, EBNA1BP2, EBP, ECM2, EEF2, EHD1, EIF4EBP1, EIF5, ELF4, EMILIN2, ENO1, ENO3, ENTPD2, ERCC5, ETV4, ETV5, EXOSC7, F2RL3, FABP6, FABP7, FASTKD4, FCGR3A, FDFT1, FDPS, FEN1,
FOXC1, FOXJ1, FUT6, FXR2, FXYD3, GABRB1, GAGE10, GALE, GALNT13, GARS1, GDF15, GDF3, GINS2, GJB1, GLRX, GNB5, GPI, GPR84, GRIN2C, GZMK, H1-2, H1-3, H4C2, H4C3, HCRT,
HDGF, HMGA1, HOXB2, HOXB7, HSP90AB1, HTATSF1, HTR4, HYOU1, IER3, IFNGR2, IFRD2, IGFBP2, IGFBP3, IGSF8, IGSF9B, IL17C, IL1B, IL27RA, IMPA2, INSL3, ITGA3, ITGB3, ITGB5, KCNK6, KCNN4,
KHSRP, KIF2C, KLHL22, KRTAP19-1, LAPTM5, LDLR, LIF, LMNA, LOC642441, LOXL4, LRP8, LRRC59, LSM2, LTF, MAFF, MAGED2, MCM3, MCM4, MCM7, MDH2, MECR, MMP1, MMP14, MPZL1, MRPL21,
MRPL28, MRPL38, MT1F, MT1G, MT1H, MT1M, MT1X, MT2A, MTHFD2, MTIF2, MYL7, MYO1D, MYORG, NBL1, NDFIP2, NDUFA7, NDUFB8, NDUFB9, NDUFS3, NELL1, NINJ1, NONO, NPLOC4, NT5DC2, NTHL1,
NUDC, NUP93, OAZ1, OAZ2, PA2G4, PACSIN2, PANK1, PCDH18, PCOLCE, PDE3B, PDK4, PDXP, PES1, PFDN6, PFKFB3, PFKP, PFN1, PGCKA1, PGM1, PHB1, PHC2, PIGW, PIMREG, PLAUR, PLEKHG6,
PLK1, PLP2, POLR2F, POMT1, PON3, PPIA, PPP2R5D, PRDM4, PRDX6, PRMT1, PRPF19, PRRX1, PSMA3-AS1, PSMB4, PSMC3, PSME2, PTBP1, PTCRA, PTK2B, PTPA, PTTG1, PXN, PYGB, R3HCC1, RAB17,
RAB34, RAB38, RAB8A, RACK1, RAD51AP1, RBM3, RNASEH2A, RNF182, RNF41, RNH1, ROPN1L, RPA2, RPL12, RPS15A, RPS16, RPS26, RPS6KA1, RPS7, RPS8, RRM2, RTN3, RXRG, S100A13, S100A4, S100A6,
SAA1, SAA2, SAMD11, SDC3, SELENBP1, SERPINA3, SERPINB7, SERPINE2, SF3B2, SF3B4, SFRP1, SH2D4A, SH3BP5, SH3KBP1, SLAMF7, SLC12A4, SLC16A3, SLC17A2, SLC25A5, SLC35C1, SLC43A3, SLC5A6, SLC67A1-AS, SLCO4A1, SMAD7,
SNED1, SNHG28, SNRPC, SNRPF, SON, SOX11, SPRR2A, SPRR3, SPTLC1, SRPRB, SSX1, SSX4, ST3GAL4, ST3GAL5, STK10, STK16, SUCLG1, SYMPK, TBX3, TFB1M, TGFA, THOC3, TIMELESS, TIMM10, TIMP3,
TM4SF1, TM4SF19, TM7SF3, TMEM106C, TNFRSF21, TPI1, TPX2, TRIB2, TRIM62, TROAP, TRPC3, TRPV4, TSHZ1, TUBB, TUBG1, TUBGCP2, TWIST1, TYMS, TYW2, UBE2I, UBE2T, UGT2B4, UQCRC1, UTP4, VDAC2,
VIM, WIZ, YKT6, YWHAZ, ZNF260, ZNF41, ZNF526, ZNF653, ZNF689

Study: GSE5481
